SYM-2206
Homo sapiens, Enrichr library LINCS L1000 Chem Pert Consensus Sigs

Set type: genes differentially expressed after treatment with a drug or compound
Resource: https://maayanlab.cloud/sigcom-lincs/#/Download

Up-regulated or higher (243):
ABCC4, ABHD10, ACKR3, ADGRG2, AGA, AKAP7, AKR7A2, ANKMY2, APOB, ARG2, ARMCX6, ASAH1, ATF5, ATMIN, ATOX1, ATRAID, AURKA, BAG3, BAZ2B, BDH2, BET1, BEX3, BIN1, BMP2K, C1R,
C1S, C2CD5, CBLB, CCL4, CCNB2, CD58, CDKN2C, CENPU, CFH, CGA, CHEK2, CIRBP, CKS2, CLCN3, CLEC2B, CLGN, CMC2, COA3, COL2A1, COMMD8, COPS3, CSF2RB, CSRP2, CSTF2T, CTSK,
CXCL1, CXCL13, CXCL14, CXCL2, CXCL3, CXCL5, CXCL6, CXCL8, CYP1B1, DACH1, DCN, DDIT3, DDIT4, DECR1, DERL2, DHRS7, DIABLO, DKK1, DNAJA3, DNAJB1, DNAJB14, DNAJC12, DNAJC15, DUT, DYNLRB1,
ECHS1, ECI1, ELF5, ENPP4, EPB41L3, ERI2, ERLIN1, ETNK1, FAM162A, FZD10, GALC, GALNT1, GINS2, GNG10, GNG11, GOLPH3L, GOLT1B, GPR137B, GSAP, GSTO1, GTPBP8, GULP1, GYG1, GZMA, HEBP1,
HEXIM1, HIF1A, HMGN3, HOXA10, HSD11B1, HSD17B11, HSPA1A, ICAM2, IL1B, IMPA1, ING3, INTS6, ITGB3BP, JMJD6, KRAS, LAGE3, LAMTOR3, LANCL1, LAPTM4B, LEPR, LIPT1, LPAR1, LXN, MANF, MANSC1,
MAP3K8, MAP4K3, MDK, MED21, MED7, METTL9, MPHOSPH9, MRPS33, MRPS35, MT1M, NDN, NDUFA3, NDUFA9, NDUFB5, NFU1, NSL1, NUP37, OGFOD3, OLFM4, ORC5, P2RY14, PARL, PBLD, PCCB, PCP4,
PFDN5, PKIG, PLEKHA5, PLXNC1, PNKP, POLB, POLE2, POLR2G, POP5, PPA2, PPBP, PPIE, PPM1H, PPP2R3C, PRKACB, PRKCZ, PROM1, PSMB10, PSPH, PTTG1, PYROXD1, QPCT, RAB29, RABEP2, RACGAP1,
REG3A, RETREG2, RGS2, RHOQ, ROBO1, RPP30, RRAGC, RTN1, RXYLT1, S100A12, S100A13, SACM1L, SALL1, SAXO6, SCAND1, SCG5, SCN3A, SERPINB6, SLC11A2, SLC15A2, SLC25A11, SLC25A16, SLC35A1, SLC35E3, SLC38A6,
SMPDL3A, SNAPC5, SNX6, SOD2, SPAG16, SPATS2, SPC25, SPINK1, STAG2, STAMBP, STAT6, STK39, STMN1, SULT1C2, SYT1, TCN1, TEX30, TFEC, TFPI, THYN1, TIMM9, TMEM106C, TMEM165, TMEM267, TMSB15A,
TNFAIP6, TOM1L1, TRAPPC3, TRAPPC4, TRMT1L, TSNAX, TXNDC15, UBE2D1, UGCG, UPK1A, VCAM1, XBP1, ZBED8, ZBTB20, ZFYVE16, ZIC1, ZNF518A, ZWINT

Down-regulated or lower (247):
ACLY ACTA2 ADA2 ADH1B AEBP1 AHNAK AHNAK2 AIDA AK4 AKAP1 ALPP ANXA1 AP2B1 APLP2 ARL4C ASL ATP1A1 AXL AZGP1 B3GNT2 BAX BGN CA2 CABIN1 CANX
CAV1 CAV2 CBX6 CCL2 CCN1 CCN2 CD74 CD9 CD93 CD99 CDC50A CDK2 CDKN1A CDR2L CEBPA CELSR1 CFAP298 CLIC4 CNN3 COL10A1 COL1A2 COL4A1 COL4A2 COL7A1 CSTB
CTNNB1 CTSD CTSZ CXADR CYP2J2 CYP4B1 DDX3X DHCR24 DKK3 DPYSL2 DSTN DTX4 EDN1 EFNA1 EIF1AY EIF2S3 EIF4G1 EIF5A ELAVL1 EPHB4 EPS8L2 EXT1 EZR FABP7 FASN
FEZ1 FHL2 FKBP5 FLNA FLNB FNBP1 FOLR1 FTSJ1 FXYD3 FXYD5 GAB2 GAS6 GGA2 GJA1 GNAS GPC1 GPRC5A GRAMD2B GRK2 GSTA1 GSTM1 GSTM2 GSTP1 HIP1 HLA-B
HLA-DPB1 HLA-DQA1 HMGA1 HMOX1 HNRNPL HSD17B6 HSPA4 HSPG2 HUWE1 IER3 IFI44L IFIT1 IGFBP3 IGFBP5 INHBA INHBB IPO7 IQGAP1 IRF8 ITGA5 ITGA6 JAG1 JAK1 KLK10 KRT18
KRT19 KRT7 KTN1 LAMP3 LAPTM5 LBH LOXL1 LRRC59 LTBP1 LTBP2 MBD2 MGAT4B MICAL2 MICAL3 MPO MSLN MUC16 MUC5B MX1 MYB MYBL2 MYC MYH10 MYH9 NBPF10
NEBL NEDD9 NOLC1 P2RX5 PAICS PALLD PBX3 PCSK6 PEA15 PEG10 PEG3 PELI1 PERP PHKA1 PILRB PLAT PLEC PLXNB2 PODXL PON3 POSTN PPP1R13L PRKACA PRNP PTPRF
PXDN PXN RAB11FIP1 RAC2 RASGRP1 RBBP4 RGCC RGS10 RNASET2 RRS1 S100A10 S100A2 SCD SCG2 SEC14L1 SEC14L2 SELENOP SERPINA1 SERPINE1 SFRP1 SFTPA2 SFTPC SFTPD SH3BP5 SHC1
SIRPA SLC16A1 SLC1A1 SLC7A1 SLC7A5 SLPI SMARCC1 SON SPON1 SPTBN1 SQLE SRSF1 ST6GAL1 STAR STEAP3 SUN1 SYBU SYPL1 TACSTD2 TAGLN2 TGFB1 THBS1 THBS2 TKT TLN1
TMED10 TMEM123 TMEM259 TNFAIP1 TOMM20 TOMM22 TPM4 TRIM22 UBE2G2 UBE2H UBR5 UFM1 VASP VSNL1 VTCN1 YBX3 YWHAH YWHAZ ZC3H13 ZNF281 ZNF395 ZYX
